Naïve Esrrb Capacity Rapid GSE104583 1
Homo sapiens, Enrichr library RNAseq Automatic GEO Signatures Human

Study: GSE104583
Set type: genes differentially expressed between conditions of a GEO RNA-seq study

Up-regulated or higher (250):
VAT1L, USP44, SNRPN, GRPR, OCIAD2, PIPOX, CSMD2, AIG1, HOOK1, TCF7L1, PREX2, KDR, TUNAR, PTPRZ1, LRRN1, TSPAN17, SATB1, CDCA7L, SEMG1, BEX3, BLVRA, MFAP2, CD24, PPP2R2B, GABRA5,
KLHL23, PAQR5, TMEM47, SLC38A5, IGSF21, RGS7BP, SALL2, NAA40, ANTXR1, SLC16A9, NCS1, NETO1, EML4, ARHGEF10L, ARHGEF19, SFRP1, CACHD1, FGFR1, SPRED1, PDZD4, OLFM2, HLA-DOA, SPHK2, GDAP1, MYOZ3,
SOX2, MACC1, TBC1D4, TMEM200A, VOPP1, HESX1, OXCT1, MGST1, MFGE8, CLN8, HMGN3, ARHGEF6, AKAP7, FAM131B, JADE1, HEPH, PTPRG, STK26, DMKN, SYT6, HAS3, PPP2R1B, LRRC37A4P, EGR1, SLC38A2,
USP9X, GLI2, CRIPTO, MED14, SYNGAP1, ZC4H2, EHMT2, THY1, TRIM24, SEPHS1, CTD-2545M3.6, TP53, SORL1, ROR1, GYG2, CYB5A, PAK1, IGLON5, NT5DC2, RP11-382A20.3, FAM124A, BRSK1, PCDH18, MAL2, SLC43A3,
VRTN, PCNX2, UGT3A2, NBEA, JARID2, ADCY2, IRS4, RIMS2, ZNF462, LEFTY2, EPHA1, ETV1, ADAMTS16, CCNJL, FMNL3, CERS6, PELI2, L1TD1, CHN1, CARMIL1, APBB1, TERF1, HAPLN3, SLC25A21, ADD2,
PHACTR2, QSER1, RARRES2, SIX4, RPS6KA6, ARHGEF40, PGAP4, NLGN4X, AUTS2, HSD17B4, HIP1, VCAN, ALPK3, GPRIN2, KIF1A, FAT1, RGMA, TCF4, HRH2, IGFBPL1, ANOS1, SLC15A3, PLCH1, WDR35, EDIL3,
SLC7A3, CYTL1, DNMT3B, NAP1L3, OAZ2, SMO, SPRY4, MAT1A, JMJD1C, TCEAL2, NOTCH2, ZIC3, PSIP1, UCHL1, TP53I11, MCM3, ACVR2B, PCDHAC2, ROBO1, ADCY8, AP1S2, DMRTA1, B3GALT5, GRID2, SEL1L3,
KLHDC7A, LITAF, RASL12, SMPDL3B, PHC1, ARMCX2, ZSCAN2, SEMA6B, EMB, GPC4, TRERF1, IDO1, JPH1, GRIK5, KCTD14, COL26A1, GULP1, TRIM71, ZNF219, C1orf94, LCK, PAPSS1, CXCL6, CNKSR2, ADCY1,
CALN1, DPYSL3, THYN1, CHRDL1, HLA-DRA, TMEM98, DOCK2, RAB34, STEAP2, TBC1D16, ADCYAP1R1, ZDHHC22, SCG3, SV2A, ARHGAP35, TOX, B3GALT1, FZD7, PODXL, TLE5, UNC5D, LIMD2, GLB1L3, PCYT1B, CCDC141,
EXOC2, BBS9, PCOLCE, NUP210, ARFGEF3, CNMD, TRAF5, DNAJB5, MAGI2, SYT1, B3GAT1, GALNT14, CXCL5, DENND11, UGT8, MYEF2, FLT1, FSD1, ERBB2, CPT1C, PRKAR2B, AIF1, KCNN2, PF4, FOXO1

Down-regulated or lower (250):
A4GALT, ABCB8, ABCD1, ABI3BP, AC007325.2, AC009060.1, ACKR3, ACOT11, ACSS2, ADAMTSL5, ADGRE5, AFAP1L1, AGL, AGTR2, AIRE, AL137860.1, AL590235.1, ALAD, ALPG, ALPP, APOC1, AQP3, ARGFX, ASAP1, ASIC3,
ASPN, ASRGL1, ATAD3B, ATG3, ATG9B, ATP6V1B1, BCRP3, BHLHE40, BIN2, BRDT, BRINP3, BTBD6P1, BTK, BTLA, C10orf95, C15orf40, C2CD3, CAPN3, CASQ2, CAT, CBFA2T2, CCDC190, CD70, CDHR1, CES1,
CFLAR, CHCHD2, CHST2, CLN3, CNNM4, CNR2, COL3A1, COL5A1, CRIP1, CSF2RA, CTC-454I21.3, CTSB, CTSL, DACT2, DCAF4, DDX43, DDX53, DNAJC15, DNMT3L, DPPA3, DPPA3P2, DPPA5, DSCR4, DSCR8, EDEM1,
EFHD1, EFR3B, ELF3, EXOC3L1, EXPH5, FABP3, FBN1, FBRS, FBXO36, FGL1, FILIP1L, FNDC10, FUCA1, GAB2, GAS6, GCNT1, GGT5, GPNMB, HAND2, HAVCR1, HES2, HES4, HHLA2, HLA-DQA1, HLA-E,
HMOX1, HORMAD1, HOXD8, HSBP1L1, HSF4, HYAL4, IGF2, IL6ST, INA, KANK4, KHDC1L, KHDC1P1, KIFC2, KLF17, KLF4, KLF5, KLF6, KLRG2, LCP1, LIM2, LINC02693, LIPH, MAEL, MAP3K6, MBD3L3,
MEIS2, MGLL, MIB2, MIDEAS, MKRN3, MNMIP1, MVP, MX1, MYO1G, NAA11, NBPF9, NCOA3, NEFH, NFKB2, NLRP2, NLRP7, NOS2, NRBP2, OLAH, P4HA2, PBX4, PFKFB4, PFKL, PHKA1, PHLDA2,
PITX1, PKP3, PLA2G4F, PLXNA2, PLXND1, PMP22, PNKD, PRAMEF6, PRAP1, PRDM1, PRODH, PRR5, PRSS12, PTPRU, PYGB, RAB11FIP1, REEP1, RGCC, RHOB, RMND1, RP11-106M3.2, RP11-1134I14.2, RP11-313J2.1, RP11-366M4.11, RP11-560G2.2,
RP11-5A19.5, RP11-807H22.6, RPS6KA4, SCUBE2, SEMA3C, SEPHS2, SGK1, SH3TC1, SLC10A3, SLC12A3, SLC16A3, SLC25A16, SLC27A4, SLC35F6, SLC39A4, SLC5A5, SLC66A2, SLC7A7, SLC9A1, SLC9A3, SLIT3, SMPDL3A, SOAT1, SPIC, ST6GALNAC1,
SULT1A4, SUSD2, TACC1, TAF13, TBX3, TET2, TFAP2B, TFCP2L1, TGFB2, TGFBR3, TINCR, TMBIM1, TMEM191B, TMPRSS13, TNFSF8, TNFSF9, TNK2, TPTE, TRADD, TRIM29, TRIM53AP, TRIM60, TRIM75, TUBB4A, UAP1L1,
UBASH3B, UBE2Q2, UPP1, WDR47, WNT9A, YPEL2, ZFHX3, ZFP57, ZNF229, ZNF28, ZNF343, ZNF350, ZNF440, ZNF468, ZNF486, ZNF502, ZNF511-PRAP1, ZNF528, ZNF560, ZNF585A, ZNF585B, ZNF600, ZNF849P, ZNF880, ZYG11A
